Gene list: AZD1390_LS 180
Species: Homo sapiens
Database: Harmonizome dataset Tahoe Therapeutics Tahoe 100M Perturbation Atlas
Description: AZD1390 perturbation in LS 180 cell line (Tahoe Therapeutics)
Set type: drug perturbation
Association: gene-drug perturbation associations by differential expression of gene following drug perturbation
Measurement: gene expression by RNA-seq

Increased expression (100):
FAT1, GAPDH, EEF2, LMO7, MUC6, SLC12A2, GPRC5A, NFAT5, CEACAM5, MED13, PABPC1, AFF1, MT2A, MACF1, RPS6, LDHA, RPL3, NDRG1, RPS19, ABHD2, PPP3CA, RPS12, UBE2H, EIF1, RPS8,
RPS25, AKAP13, MYO1E, SLC2A1, PKM, TPM4, RPS13, TBC1D8, KRT18, TFF1, LGR4, S100P, UNC13B, RPS14, TGFBR3, SNX9, RPS27, ANXA1, HSPA8, CLIP2, CD44, MUC5AC, RPS29, SRRM2, PLEC,
EZR, P4HB, PELI1, SLC38A2, ITGA2, TMBIM6, MUC17, RPL31, RACK1, SLK, GAREM1, VEGFA, CLCN3, SOX9, RPS23, EPS8, PTPRR, USP6NL, RAB7A, B2M, VIM, RPS17, SQSTM1, RPL36, CRIM1,
HIVEP2, P4HA1, MARCHF3, PITPNC1, CDCP1, RPLP2, SFTPA2, CMIP, UBC, SLC5A3, SAMD4A, TCF7L2, EMP1, SVIL, RPS3, KRT8, B4GALT5, RPL4, BRD2, GDA, AFF4, RPL7, PPP1R15A, BAIAP2L1, RPS2

Decreased expression (100):
NPSR1, VCL, HSPA5, PRELID2, HSP90AA1, NALF1, AGAP1, GPHN, FHIT, GRIN2B, PDLIM5, PTMA, ALCAM, AHNAK, CD55, DENND1A, SLC35F3, BCKDHB, CEMIP, EPCAM, SLC7A11, ROCK2, TAS2R14, RAD51B, EXOC4,
BCAT1, DLG1, SBF2, NFIA, IMMP2L, DIAPH3, SAMD12, MLEC, ANKRD10, DLGAP1, PIGR, GMDS, HSP90B1, TBC1D22A, LPP, BAZ2B, NSD2, MECOM, MBD5, MAML2, ANK3, TRIO, LAMA4, FAM13A, AP3B1,
PALLD, APBB2, ETV6, ANXA2, HNRNPA2B1, SMYD3, GBE1, PRSS3, LRBA, RAB10, PRAG1, PKP2, RIN2, ATRX, ARHGAP26, PHLDB2, SEMA4B, RNF43, RALGAPA2, FUT8, FTH1, SLCO1B3-SLCO1B7, OGA, HMGB1, HSPD1,
ARHGAP6, MYH9, INPP4B, KAZN, EHBP1, RPS6KA5, ARHGAP32, CDC42BPA, PPARG, HSD17B12, RBM39, SPTBN1, SLCO3A1, GALNT5, NAALADL2, IER3, CCNY, TUFT1, ANLN, FNBP1L, NCOR1, MGAT5, ANKRD11, PCDH9, THSD4
